Organism: Homo sapiens
Source: Harmonizome dataset CM4AI KOLF21J CRISPRi Gene Perturbation Atlas
Set type: gene perturbation
Association: gene-gene perturbation associations by differential expression of gene A following perturbation of gene B
Measurement: gene expression by RNA-seq

Increased expression (239):
DNASE1L2, GNAT3, GMFG, UBA7, CPB1, OC90, TAS2R10, TAS2R19, LGALS2, CPLX3, SPACA3, ADAMTSL5, TRAT1, GLUD2, CELA3A, PON1, SLC35G6, ADTRP, OR2AG1, UCP1, FOLR2, TUBB1, KCNRG, NMUR1, ARSH,
ANGPTL5, TRAF3IP3, OR10G3, TGM6, TGM4, TTC36, TOMM5, A1CF, CCNO, EPN3, ACSM2A, OXER1, CNTN2, MIXL1, MEIG1, RBP4, WFDC11, PRG2, SPINT4, C5orf46, OR14A2, IL17B, ASAH2, CATSPERT, AVPR1B,
RSPH4A, NEURL3, ADRB1, TNFSF8, SPATA25, GPR37L1, PRDM7, HNF1B, TIMD4, ROPN1L, HPSE, THSD8, CIMAP1B, LOC124903372, CCDC197, DNAAF6, GARIN1A, ELOA2, AJM1, ALPG, SAPCD1, RBM44, SASH3, RGS9BP, ARHGDIB,
NTRK1, LURAP1L, SLC6A1, CHRNG, MC4R, CABP4, NANOS2, TMEM176B, ISM2, ELAVL4, PIWIL1, SH3TC2, PDE1B, S1PR5, LRIT3, CATSPER3, OLAH, PCDHB13, IL12RB1, LOC390937, TXNDC8, DEFB107B, C2CD4B, SERPINA5, VWA3B,
IL11, HELT, RGCC, GTF2A1L, CFAP47, UTS2R, FAM209A, KCTD21, IRGM, DGCR6, CYP1A1, FAM163A, KLF1, KLF4, HOXD3, HAVCR1, C16orf78, HTR1E, HLA-DOA, XKR3, LYPD5, TMPPE, NYX, CNR2, CNGB1,
GJC2, BTG4, GOLGA8K, GCNT3, LHX2, NCR3, F13B, ACSBG2, HTR1B, GDPD4, SIGLEC16, XIRP2, PRSS38, NR5A1, NT5C1B, GPR62, MZB1, TMEM132E, POU3F3, PRR15L, SHOX, IL12B, SCUBE2, ARHGAP20, HSPB9,
MAGEB17, CCL25, CEACAM16, CCL24, OR3A1, SP100, WFIKKN2, TSPAN32, MMP1, GH1, KLHL5, RAD51AP2, C18orf63, CRMP1, PRRT1, CPLANE2, ATP5F1D, ADPRS, COL2A1, GOLGA8H, MRPS21, ATP5MC1, TMX3, TSR3, NAV1,
DDT, ARHGAP42, DCDC2, KLHL21, MRPS12, L3MBTL4, EPHB4, TSPAN6, DPM2, KCNK6, TMEFF2, PIH1D1, S100A10, RBM48, WBP2NL, FOLR1, DNAAF3, SFT2D1, ELK4, MSR1, RIOK2, THUMPD1, SLK, CERK, TMEM145,
DSEL, UBR1, METTL25B, FAM168A, TMEM158, RNASEH2C, GNG4, CD160, OR6A2, C19orf84, UAP1L1, TMEM229B, ZFP57, SMNDC1, EIF2B3, LSM2, SAMHD1, CDC50A, MAN2A1, ELOVL6, ACAD10, SCRIB, GLTP, NODAL, PTEN,
ALDH1L2, SDHB, HSD11B2, ITGAE, GDI2, NICOL1, ZNF280B, HBQ1, ESRRG, CC2D1B, RETREG3, ANKRD6, LTN1, NKAPD1

Decreased expression (118):
- SSH1 (slingshot protein phosphatase 1)
- GLIPR1L1 (GLIPR1 like 1)
- ADPRH (ADP-ribosylarginine hydrolase)
- ANAPC2 (anaphase promoting complex subunit 2)
- ISG20 (interferon stimulated exonuclease gene 20)
- NOS1AP (nitric oxide synthase 1 adaptor protein)
- BRICD5 (BRICHOS domain containing 5)
- GGACT (gamma-glutamylamine cyclotransferase)
- DES (desmin)
- NCR3LG1 (natural killer cell cytotoxicity receptor 3 ligand 1)
- NPIPB15 (nuclear pore complex interacting protein family member B15)
- LCN2 (lipocalin 2)
- RGL4 (ral guanine nucleotide dissociation stimulator like 4)
- CALCA (calcitonin related polypeptide alpha)
- KCNG2 (potassium voltage-gated channel modifier subfamily G member 2)
- GFRA3 (GDNF family receptor alpha 3)
- MAP1LC3C (microtubule associated protein 1 light chain 3 gamma)
- RAI2 (retinoic acid induced 2)
- DCST1 (DC-STAMP domain containing 1)
- LTBP2 (latent transforming growth factor beta binding protein 2)
- AMBP (alpha-1-microglobulin/bikunin precursor)
- C17orf100 (chromosome 17 open reading frame 100)
- KCNH4 (potassium voltage-gated channel subfamily H member 4)
- TRPM1 (transient receptor potential cation channel subfamily M member 1)
- PIH1D2 (PIH1 domain containing 2)
- PDZD9 (PDZ domain containing 9)
- ADAP1 (ArfGAP with dual PH domains 1)
- SYTL5 (synaptotagmin like 5)
- SDS (serine dehydratase)
- PCDHAC1 (protocadherin alpha subfamily C, 1)
- LMO1 (LIM domain only 1)
- PNMA8B (PNMA family member 8B)
- PCDHA13 (protocadherin alpha 13)
- ALX3 (ALX homeobox 3)
- MSC (musculin)
- ZNF835 (zinc finger protein 835)
- TMPRSS4 (transmembrane serine protease 4)
- ODAD1 (outer dynein arm docking complex subunit 1)
- SUSD2 (sushi domain containing 2)
- FDXACB1 (ferredoxin-fold anticodon binding domain containing 1)
- TAC1 (tachykinin precursor 1)
- CDNF (cerebral dopamine neurotrophic factor)
- EDEM1 (ER degradation enhancing alpha-mannosidase like protein 1)
- DLL3 (delta like canonical Notch ligand 3)
- NTF3 (neurotrophin 3)
- CEP76 (centrosomal protein 76)
- PITPNM3 (PITPNM family member 3)
- ELP5 (elongator acetyltransferase complex subunit 5)
- LAMP1 (lysosome associated membrane protein 1)
- PIGV (phosphatidylinositol glycan anchor biosynthesis class V)
- DONSON (DNA replication fork stabilization factor DONSON)
- ENSA (endosulfine alpha)
- WRNIP1 (WRN helicase interacting protein 1)
- ATP1A3 (ATPase Na+/K+ transporting subunit alpha 3)
- TTC3 (tetratricopeptide repeat domain 3)
- GRM1 (glutamate metabotropic receptor 1)
- SPN (sialophorin)
- HARS1 (histidyl-tRNA synthetase 1)
- CMC1 (C-X9-C motif containing 1)
- PRKAR1A (protein kinase cAMP-dependent type I regulatory subunit alpha)
- STK3 (serine/threonine kinase 3)
- TMEM196 (transmembrane protein 196)
- C5orf58 (chromosome 5 open reading frame 58)
- STS (steroid sulfatase)
- PCDHGA6 (protocadherin gamma subfamily A, 6)
- TUBA8 (tubulin alpha 8)
- FCGR2A (Fc gamma receptor IIa)
- RBFOX3 (RNA binding fox-1 homolog 3)
- DNAJC30 (DnaJ heat shock protein family (Hsp40) member C30)
- DERL1 (derlin 1)
- NONO (non-POU domain containing octamer binding)
- FADS2 (fatty acid desaturase 2)
- SLC38A5 (solute carrier family 38 member 5)
- ZNF571 (zinc finger protein 571)
- STX12 (syntaxin 12)
- CSNK2B (casein kinase 2 beta)
- TAF6L (TATA-box binding protein associated factor 6 like)
- TRPC4 (transient receptor potential cation channel subfamily C member 4)
- FAM32A (family with sequence similarity 32 member A)
- GALNTL6 (polypeptide N-acetylgalactosaminyltransferase like 6)
- SIAE (sialic acid acetylesterase)
- ZNF672 (zinc finger protein 672)
- JAKMIP1 (janus kinase and microtubule interacting protein 1)
- NUDT17 (nudix hydrolase 17)
- EMILIN3 (elastin microfibril interfacer 3)
- ZNF300 (zinc finger protein 300)
- BTBD8 (BTB domain containing 8)
- MRPL49 (mitochondrial ribosomal protein L49)
- TAF5 (TATA-box binding protein associated factor 5)
- MID1IP1 (MID1 interacting protein 1)
- HMOX2 (heme oxygenase 2)
- CD109 (CD109 molecule)
- BRCA1 (BRCA1 DNA repair associated)
- POLR2A (RNA polymerase II subunit A)
- AJAP1 (adherens junctions associated protein 1)
- RAB33B (RAB33B, member RAS oncogene family)
- CUEDC1 (CUE domain containing 1)
- OSGEP (O-sialoglycoprotein endopeptidase)
- HAS2 (hyaluronan synthase 2)
- DPP10 (dipeptidyl peptidase like 10)
- RCN2 (reticulocalbin 2)
- ACTN2 (actinin alpha 2)
- CCDC146 (coiled-coil domain containing 146)
- CTR9 (CTR9 component of Paf1/RNA polymerase II complex)
- NUMB (NUMB endocytic adaptor protein)
- LRRIQ1 (leucine rich repeats and IQ motif containing 1)
- NF1 (neurofibromin 1)
- MANSC4 (MANSC domain containing 4)
- NCMAP (non-compact myelin associated protein)
- LDHAL6A (lactate dehydrogenase A like 6A)
- EMILIN1 (elastin microfibril interfacer 1)
- IFT70B (intraflagellar transport 70B)
- LRRC28 (leucine rich repeat containing 28)
- SDC1 (syndecan 1)
- ZEB1 (zinc finger E-box binding homeobox 1)
- JDP2 (Jun dimerization protein 2)
- SUPT20H (SPT20 homolog, SAGA complex component)
- KIFC2 (kinesin family member C2)

Gene list: NR2E1
nuclear receptor subfamily 2, group E, member 1.  (NCBI Entrez Gene Database, 7101)
